Cyclophosphamide-25 mg/kg in Water-Rat-Bone marrow-1d
Rattus norvegicus, Enrichr library DrugMatrix

Set type: genes differentially expressed in rat or human cells and tissues after a compound
Resource: https://ntp.niehs.nih.gov/drugmatrix/

Up-regulated or higher (282):
Pglyrp1, Kdelr2, Btf3, Ei24, Cdc25b, Dusp7, Trim5, Slc48a1, Npm1, Cxcl12, Lrba, Srsf11, Gspt1, Tmed9, Coxfa4l3, Zfand6, Uqcrc2, Stap1, Fbxl5, Arl8b, Lilrb4, Nme2, Dnmt1, Rab8b, Mkrn1,
Fgf9, Inpp5b, Hmgn1, Rnf10, Ttyh3, Cblb, Bpgm, Lyz2, Ctsf, Triobp, Npy, Mgmt, Hspa5, Fcmr, Rab11b, Snx2, Glcci1, Cd74, Ppp4r3a, Adora3, Mmp2, Rbm25, Fmnl1, Hnrnpa1, Dock8,
Lgalsl, Arf4, Clcn1, Eif5b-ps1, Rbm39, Hspe1, Evi2a, Rassf5, Gatad1, Pdia3, Rbm8a, Prg2, Lrrfip1, Rere, C17h6orf62-ps1, Bcap31, Rps7-ps20, Chmp5, Ubl3, Auh, Vsir, Clec4a, Stt3b, Ghdc, Hrg,
Cltc, Fundc1, Gclm, Snrpel1, Septin1, Krcc1, Cd1d1, Hck, Ccni, Ybx3, Ivns1abp, Cd36, Ube2b, Atp5mc3, Dgat2, Lig4, Ldhal1, C1h19orf12, Canx, Uqcrh, Memo1, Nudt4, Gabarap, Tmed2, Vps51,
Sh3bgrl3, Atp6ap2, Hp, Vmp1, Ptpn18, Sec11c, Pacc1, Mta2, Atp2b1, LOC366772, Alox5, Gpnmb, Cept1, Tgoln2, Psma1, Inhbe, Uhrf2, Bcas2, Lamp2, Ranbp9, Ptpn6, HIAT1, Fam111a, LOC100910973, Sdf4,
Rab27a, Ndufb5, Zfp638, Thada, Gpsm3, Ppp2r1b, Creld2, Ran, Lyl1, Lcp1, Lgals3, Mknk1, Ca2, Marcks, Uba2, Rsad2, Slc4a1, Txn1, Ugp2, C1qb, Ccl6, Atp5f1c, Smim14, Cd53, Akt1,
Mgst1, Myadm, H2ax, Chst12, Ldha, Skap2, Alox15, Jchain, Rps8, Cycs, Cd37, Rpsa, Clec4a3, Il16, Glod5, Rad23b, Hsbp1, Son, Mpp1, Atp5f1a, Smap2, Ddx6, Oas1k, Rpl10, Hmgb1,
Cox7b, Mxd4, Raly, Cd44, Lgals3bp, RT1-Da, Tmcc2, Ankrd13c, Ceacam1, Zfp36l1, Akt2, Ifit1, Selenop, Asxl1, Isg20l1, Prr13, Orai1, Lcn2, Cdc42, Fcgr1a, LOC498277, Tnfsf13, Selenow, Nkg7, Ctla2a,
Fth1, Acaa2, Dstn, Hnrnpk, Diaph1, Rpl10a, Popdc2, Tuba1b, Bkgd, Rnasel, Copb2, Cnn2, Ndufa5, Dohh, Cnppd1, Ctsz, Snx5, Acta2, Srgn, Msl1, Rapsn, Cdca4, Plpp5, Xpo7, Gdi2,
Irf9, Baat, Stard7, Nptxr, Samd9, Med1, Tacr1, Ptprc, Myh9, Dync1i2, Plbd1, Lrg1, Ucp2, Anxa1, Ppif, Irf7, Slc40a1, Tpm4, Banf1, Kcna2, Scn4a, Atosb, Pecr, Lcp2, Fech,
Dennd5a, Rab6a, Nisch, Pilrb2l2, LOC120102456, Mier1, Mau2, Rtl8a, Glul, Pgk1, Bst1, Abtb1, Adgre5, Hmga2, Cd63, Tagln2, Isca1, Ifngr1, Sypl1, Cert1, LOC120101643, Psma6, Nipsnap3a, Xdh, Tram1,
Cd48, Vdac3, Rb1, Clta, Tyrobp, Rnasek, Cs

Down-regulated or lower (318):
Prps1, Capg, P2rx7, S100a4, Akr1a1, Gnb1, Rpl21, Srd5a3, Taldo1, Ypel4, Nsa2, Ap2m1, Ptp4a3, Pom121, Mrpl28, S100a9, St3gal5, Ptpa, Hbs1l, Nedd8, Sert1, Bag6, Mogs, Anapc5, Hopx,
Deaf1, Lamp1, Imp4, Ndufb8, Vom2r40, Orm1, Srsf3, Dusp14, Cdkn2c, Hal, Rps20, Use1, Alad, Prph, Col1a1, Capn9, Atp5mc1, Tln1, Dek, Rps11, Map2k5, Plekhg5, Ppm1f, Lsm14a, Lsm3,
Nup210, Dpf1, LOC682398, Fam174a, Vdac2, Tnpo3, Rcor1, Cyb5a, Psmd13, Ubqln4, Maf1, Slc7a1, Acyp1, Igfbp5, Pcsk7, Thpol1, Pbx3, Snrpa, Tubb4b, Vim, Ubxn6, Cln6, Rpl29, Emc10, Slpi,
Bsg, Kat2b, Hk1, Eif4a1, Pcna, Guk1, Dhrs1, Dync1li2, Gata1, Eef1b2, Minpp1, Kifc1, Hmgb2, Srsf5, Itm2c, Gss, Plac8, RGD1564906, Ndufb11, Folr1, Kmt2b, Rps10, Atp6v1c1, Nucks1, Baz1b,
Cbx5, Flna, Arf5, Odc1, Pcyt1a, Khk, Nap1l4, Sparc, Atp1a3, Psmc4, Dlgap5, Rrm1, Psmb3, Rhoc, Rbbp7, Hspa8, Gtpbp2, Smarce1, Acp5, Rpl12, Fcf1, Pnp, Mag, Stk10, Rps15,
Fn3k, LOC685548, LOC100912041, Kif15, Rmnd5a, Ube2f, Sar1b, Lsm8, Creg1, Ibsp, Ctbp1, Emc6, Adra2b, Lzts2, Cope, Slc14a1, Arl6ip5, Rps6, Gatad2b, Laptm5, Mbd3, Eif5, Ebf1, Ncoa3, Psmd3,
Carhsp1, Ckap5, Tmpo, Coa5, Ciao2a, Pip5k1c, Kel, Arhgap8, Fgl2, Limd2, Setd1a, Supt16h, Cavin2, Bach1, Smad5, Racgap1, Tubb5, Tmem14c, Serp1, Tmem223, Dkc1, Spc24, Gypc, Rhoa, Fermt3,
Atp5mc2, Hnrnpm, Asic3, Pabir1, Urod, Ubqln1, Prpsap2, Hmgn3, Apoa1, Ywhag, Mcpt1, Cdk1, Chst10, Cops4, Tbca, Pts, Sft2d1, Cndp1, Anpep, Spcs3, Rgr, Ip6k1, Cox14, Eif4g2, Ywhah,
Snw1, Mmp14, Naxe, Anp32e, Pgap6, Smc3, Npc2, Anapc15, Arl4a, Abhd14b, Mybl2, Ccr5, Dut, Prkag1, Larp7, Psmc2, Ccna2, F5, Polr2c, Mpst, Atg101, Timm13, Eif3g, Cnp, Tpsb2,
Isca2, Atp6v0b, Ypel3, Ccne1, Ncaph2, Ints14, Usp3, Dus1l, Mxd3, Psmd2, Sfpq, Hpn, Cdipt, Copz1, Gusb, Cnot8, Adra1b, Nup153, Mcm4, Psme4, Samm50, Prf1, Galnt2, Tcp1, Pkib,
H1f0, Degs1, Trir, Cyb561a3, Lig1, Cited4, Trak2, Actl6a, Clk4, Ostf1, Smco4, Tle5, Klc1, Sae1, Adora1, Uso1, Slc6a18, Sf3b2, Tnfsf12, Nrbp1, Brpf1, Pklr, Bysl, Erp29, Fcna,
Arl5c, Bloc1s2, Nudt21, Rabl6, Polr2i, Myo9b, Utp3, Acadvl, Stmn1, Tfrc, Rps17, Hdac1, Prc1, Ppp1ca, Abcb6, Slc16a1, Eif2s1, Kcnn4, Cdca8, Pitpnb, Pik3cd, Rpl39, Babam2, Kti12, Puf60,
RGD1561181, Cenpt, Cdkn3, Abcb10, Macroh2a1, Cxxc5, Syk, Fcnb, Cotl1, Usp5, Farsb, Rack1, Eif3h, Rfc3, Rps3a, Fancd2, Fam120a, Prelid1
